# CPC006 HCT116 6H-pkcbeta inhibitor-10.0

Organism: Homo sapiens
Source: Enrichr library LINCS L1000 Chem Pert
Set type: genes differentially expressed after treatment with a drug or compound
Resource: https://clue.io/

Up-regulated or higher (88):
PDE4DIP FRMPD1 MAU2 LDLR ATG9A DMWD KAZN ITCH ATOSB AKR1C3 ADCK2 MIS18A KCTD14 ITGB5 TOX4 PTMA ACAA2 ITGB4 IGFBP1 HNRNPA3 PLXNA1 SRCAP ZXDC KIAA0753 BCL2A1
PIGF PVR CSF2RA FBLN2 ZXDB TMEM106C BAHCC1 PRL ATP2C1 ANXA11 GGA2 NPM1 ZNF446 PMP22 FAM234B KCNS3 JUN NPBWR2 CORIN UCP3 KRT19P2 SHTN1 GOLGB1 CAB39 APC2
TJP1 ZSCAN5A WASHC3 NRP1 SPAG1 NR2E3 IPO7 HDGFL3 PATZ1 SIKE1 ZNF468 ALDH7A1 ZWINT DDX31 ATP11B AFF1 AP1M2 IL21R CR2 CRX PTPRC ZWILCH CDC14B EYA1 IL16
RASGRF1 ENPP1 FHL1 ST8SIA3 CALM1 HLA-DRA IKBKE ZSWIM1 BABAM2 BRD3OS ADRA1A TCF12 APMAP

Down-regulated or lower (66):
- ABCC6 (ATP binding cassette subfamily C member 6)
- ABCD3 (ATP binding cassette subfamily D member 3)
- ABHD2 (abhydrolase domain containing 2, acylglycerol lipase)
- ADI1 (acireductone dioxygenase 1)
- AKR1C1 (aldo-keto reductase family 1 member C1)
- AKR1C2 (aldo-keto reductase family 1 member C2)
- ALDH3B1 (aldehyde dehydrogenase 3 family member B1)
- ALDH4A1 (aldehyde dehydrogenase 4 family member A1)
- ANK2 (ankyrin 2)
- ARHGAP33 (Rho GTPase activating protein 33)
- ARHGAP35 (Rho GTPase activating protein 35)
- ARNT2 (aryl hydrocarbon receptor nuclear translocator 2)
- ATN1 (atrophin 1)
- B4GALT7 (beta-1,4-galactosyltransferase 7)
- BBIP1 (BBSome interacting protein 1)
- BCAP29 (B cell receptor associated protein 29)
- BLK (BLK proto-oncogene, Src family tyrosine kinase)
- CAPN1 (calpain 1)
- CAPN9 (calpain 9)
- CASP1 (caspase 1)
- CLCA2 (chloride channel accessory 2)
- CLEC16A (C-type lectin domain containing 16A)
- COPZ2 (coat protein complex I subunit zeta 2)
- CST8 (cystatin 8)
- CYB5B (cytochrome b5 type B)
- DBP (D-box binding PAR bZIP transcription factor)
- DEFB1 (defensin beta 1)
- DHRS2 (dehydrogenase/reductase 2)
- DOCK9 (dedicator of cytokinesis 9)
- ECPAS (Ecm29 proteasome adaptor and scaffold)
- ELAVL1 (ELAV like RNA binding protein 1)
- EN1 (engrailed homeobox 1)
- FDFT1 (farnesyl-diphosphate farnesyltransferase 1)
- G0S2 (G0/G1 switch 2)
- G6PC2 (glucose-6-phosphatase catalytic subunit 2)
- GLP2R (glucagon like peptide 2 receptor)
- GPER1 (G protein-coupled estrogen receptor 1)
- GPHN (gephyrin)
- GPR22 (G protein-coupled receptor 22)
- GPX1 (glutathione peroxidase 1)
- GREM1 (gremlin 1, DAN family BMP antagonist)
- GRIN1 (glutamate ionotropic receptor NMDA type subunit 1)
- GYPA (glycophorin A (MNS blood group))
- HEMK1 (HemK methyltransferase 1, mitochondrial release factors N(5)-glutamine)
- HES1 (hes family bHLH transcription factor 1)
- ISL1 (ISL LIM homeobox 1)
- IVD (isovaleryl-CoA dehydrogenase)
- JPT2 (Jupiter microtubule associated homolog 2)
- KRT31 (keratin 31)
- KSR1 (kinase suppressor of ras 1)
- MVB12B (multivesicular body subunit 12B)
- NABP1 (nucleic acid binding protein 1)
- NPR2 (natriuretic peptide receptor 2)
- OXA1L (OXA1L mitochondrial inner membrane insertase)
- PKP3 (plakophilin 3)
- PTK2B (protein tyrosine kinase 2 beta)
- RABL6 (RAB, member RAS oncogene family like 6)
- RAC2 (Rac family small GTPase 2)
- RHOV (ras homolog family member V)
- SHB (SH2 domain containing adaptor protein B)
- SMYD3 (SET and MYND domain containing 3)
- SPACA9 (sperm acrosome associated 9)
- TNK2 (tyrosine kinase non receptor 2)
- URI1 (URI1 prefoldin like chaperone)
- ZNF318 (zinc finger protein 318)
- ZNF862 (zinc finger protein 862)
